CRCGN016_MCF10A.TP53.M_24H:D03
Homo sapiens, Harmonizome dataset Carcinogenome Chemical Perturbation Carcinogenicity Signatures

1-hydroxyphenazine 11.11 um perturbation at 24 h in MCF10A.TP53.M (Carcinogenome)

Set type: small molecule perturbation
Association: gene-small molecule perturbation associations by differential expression of gene following small molecule perturbation
Measurement: gene expression by L1000 assay

Increased expression (92):
MAMLD1, DYRK3, ZNF589, ZFYVE26, PRR15L, ADO, ABHD4, ARMCX1, CASP10, STAT4, CPLANE1, TMLHE, INHBB, GSDMB, STON1, ALAS1, CCL1, BRD9, DNMT3A, ABCD1, SLC1A4, ZMYM3, ARMCX4, CUX2, MMP2,
RBM15B, NCF2, MRAS, MOB3B, DHCR24, TESK1, SCRN3, TMC6, SEC31B, EDC3, DNAH17, ZNF232, CORO1A, PCDHA9, MOSPD1, BUB1B, PTPN7, ACTL8, KMO, ANO2, H2AP, CLEC10A, GPATCH2L, ZKSCAN4, SLC49A3,
ANKRD55, RAI14, PDHA2, CRYBA2, CYP17A1, FCRLB, CIAO3, CHAMP1, MEP1B, DHX32, TTC13, ABCA4, NIT1, HSPA12A, SOCS4, KCND1, CDKL3, NR5A2, GAPDHS, KLHL4, FGF21, TBCC, PCDH8, GRM6, SYNGR4,
IPO13, KLHL12, CCRL2, AIPL1, CALCRL, MAPKAPK2, PARP11, ACSBG2, ZFP37, PKDREJ, LTA, ACE, GK2, LPCAT1, NOL3, FKBPL, GABRQ

Decreased expression (25):
- CAB39 (calcium binding protein 39)
- COTL1 (coactosin like F-actin binding protein 1)
- CCDC86 (coiled-coil domain containing 86)
- TM9SF3 (transmembrane 9 superfamily member 3)
- PMM2 (phosphomannomutase 2)
- OXSR1 (oxidative stress responsive kinase 1)
- PSMG1 (proteasome assembly chaperone 1)
- REEP5 (receptor accessory protein 5)
- KIF14 (kinesin family member 14)
- MT1X (metallothionein 1X)
- HLTF (helicase like transcription factor)
- TSPAN3 (tetraspanin 3)
- MACROD1 (mono-ADP ribosylhydrolase 1)
- CDC20 (cell division cycle 20)
- EZH2 (enhancer of zeste 2 polycomb repressive complex 2 subunit)
- HMG20B (high mobility group 20B)
- NME4 (NME/NM23 nucleoside diphosphate kinase 4)
- ASCC3 (activating signal cointegrator 1 complex subunit 3)
- CRTAP (cartilage associated protein)
- CREG1 (cellular repressor of E1A stimulated genes 1)
- GLOD4 (glyoxalase domain containing 4)
- TMEM109 (transmembrane protein 109)
- YTHDF2 (YTH N6-methyladenosine RNA binding protein F2)
- URGCP (upregulator of cell proliferation)
- PPIC (peptidylprolyl isomerase C)
